Organism: Homo sapiens
Source: Enrichr library LINCS L1000 Chem Pert Consensus Sigs
Set type: genes differentially expressed after treatment with a drug or compound
Resource: https://maayanlab.cloud/sigcom-lincs/#/Download

Up-regulated or higher (243):
TLN1 ASPN VEGFA PPP2R3A CX3CL1 GINS1 GAPDH THBS1 COL4A5 PTN CYTL1 NRP1 CAV2 SNRPG GRB7 PCNA UBE2S ARHGEF3 RACGAP1 TNC THY1 MARCKS CLIC5 GOLGA8A C1QB
MEIS2 ADGRL2 HNRNPL FCER1A UQCR11 PUF60 BEX3 EFR3A PSMA2 CCR2 DLK1 FGB P2RY14 PCDH17 ENTPD1 RDX RGS1 UQCR10 AUTS2 ST6GAL1 REEP1 FZD6 APOB DEFB1 IL6R
RAP2C IKZF1 EREG BST2 FRZB SPARC LSM5 PRG2 SEC23A AVL9 NETO2 ENAH EGR2 PEG3 FGF9 GNAI1 RTN1 EIF5A SEC61G GASK1B GABBR1 TGFBR2 CLEC3B CP CAMK2N1
LRP12 AK4 PLOD2 SQLE PELO SELENOP LDB2 RNF167 NPY LGR4 AIF1 RAB38 TMEM45A RRM1 C1S CARHSP1 HSD17B6 APOH TIMP3 PAFAH1B1 EVI2A MYLK COL15A1 OGN TIMM9
CD53 SNAP25 PTS ARHGAP29 CEBPA BANF1 CLDND1 ANK2 MEX3D CAV1 LY6E PLS3 PTGER3 CKS2 GSTA1 MRPS35 UXS1 TM9SF3 CCN1 LY86 VCAN LPAR6 TOP2A GGH CCNB1
SCML1 PRNP MPDZ PIEZO2 PTHLH LSM7 WASF1 WT1 PBX3 CFI IGF2BP3 SPP1 LGALS3BP PLK2 CKB ITIH2 NUCKS1 NCAM1 LMO4 UBE2V2 CNOT7 CSTA NPTX1 TXNDC9 COL14A1
CYP2A6 LAPTM4B NR1H2 AREG NOS3 CES1 TMX4 EPHX1 SLIT2 PDGFC CNIH4 NFATC4 SLC2A4RG TREM2 STAB1 SMC1A RIMS3 UBE2N CALD1 IGF1 NLRP2 GNA15 PCP4 C7 A2M
F2R RAB2A CBX3 LST1 XAF1 FGF13 CPVL FASTKD3 PRKCB MRPS28 TEAD3 TNNT1 CDC20 PFDN4 MPPED2 RPS5 MRPL13 AFP SHC1 PEG10 DCBLD2 RNF130 RALYL CADM1 MFAP5
MAD2L1 FAM3C LRIG1 ADAP2 CD44 SOX11 CXCL10 TCEAL9 SIGLEC1 NCKAP1 DAXX PCLAF CXCL14 GNAS SEMA3C FGFR4 PHLDA1 CHD1L EXOC5 GSDME CAMK1 RRBP1 HOXB2 SFRP1 CALM3
SRSF1 ALB CD33 CCL20 ZWINT OSMR CA2 FGG HILPDA CDH6 TRPC1 TRAPPC3 PMM2 CHN2 EXT1 HMGB2 GPNMB ZDHHC6

Down-regulated or lower (241):
CIAO3, CYP1A1, ABHD4, PTGES, CSRP1, CXCL8, TFF1, ABHD2, QPCT, S100A12, ICA1, ID3, CSTB, PDK3, HTRA2, TRH, DRAM1, SNF8, NAMPT, S100P, POLG2, LYST, TRIM29, TFF3, LTF,
RARRES1, INHBA, PLPP3, ALDH1A3, BTG1, HTATIP2, AGR2, NOTCH1, MLPH, PRSS3, FZD10, TP53I3, DLX2, SNAPC1, PROM1, PLA2G4C, DNTT, S100A9, GMDS, IRS2, RASGRP1, CRISP3, PRKCH, SLC5A6, CLTB,
CTSK, DYNC1I1, TFPI, EPHB3, TERT, PTP4A2, SERPINB5, SEMA3B, LCN2, MSX1, LY75, SPINT1, PSCA, MALL, POU2AF1, CRLF1, IFI30, SLC27A2, TSPAN8, TM4SF1, SLC1A1, ALDH6A1, GLUL, HSPA8, CD79A,
FXYD3, DNAJB6, COTL1, SOX10, SERPINA3, TSPAN1, CDK5RAP3, KCNN4, ADK, APOD, CEACAM6, ANXA6, ASCL1, APOL2, GZMB, TENT5A, TPK1, MZB1, APOL1, VNN1, STX18, CAMP, DNASE1L1, YME1L1, CLIC3,
HBB, CTSE, RHOBTB3, TMPRSS2, ANXA2, GALC, ATP8A1, CXCL5, REG1A, G0S2, SCUBE2, TCF7, SWAP70, KYNU, CLDN3, GPRC5A, FAM107A, ARL14, CLDN4, TSPAN13, MGAM, CLCN4, ZNF423, RAB25, RCAN1,
PFKM, DUOX2, KANK1, SLC22A4, CYBA, GAD1, E2F2, CSNK2A2, NR1H3, GRN, AMDHD2, GSTM3, HLA-DQB1, SLC1A3, TBX3, LASP1, ARHGEF18, LEF1, SLC16A6, RWDD2B, CD40, TNFRSF21, TCIM, MARCKSL1, CDKN1A,
TALDO1, SRC, GALNT12, TERF2, FERMT1, NFATC3, PDGFRA, ADA, CLCA1, LYPD3, ERAP1, BCL2A1, SERPINB1, WSB2, SLC26A2, EEF1A2, SORBS2, ASXL2, PARP12, GJA1, PIR, RAB11FIP1, FKBP11, CSGALNACT1, ISG20,
BAALC, ABAT, BAG1, REG1B, MRPS16, MYH14, DHRS3, TLR4, SPG11, SIK1, DPEP1, KRT19, LCK, SIM2, MMP1, ZNF106, ELN, OXA1L, PNKP, ABHD5, ERBB3, ERAP2, MID1, COL9A3, BMP6,
SRPX2, SPRY2, ADIRF, MAP7, PLPBP, KCNJ15, ADAM28, PFKL, AKR7A2, CD55, CTSZ, SORD, CRISPLD2, FABP4, MAP2K6, CTH, RAP1GAP2, WIPI1, TTYH1, CD8A, SEL1L3, FOXC1, RRAGD, LHFPL2, HBP1,
ID1, PMP2, GSTP1, HMGCL, CLDN7, ADCY3, EPB41L4B, EDN3, PHF10, PITPNC1, EMP1, ALDH5A1, ELOVL5, SLC4A4, NMRK1, ATF3

Set: Licarbazepine
